# CPC012 A549 6H-bas 00535043-10.0

Organism: Homo sapiens
Source: Enrichr library LINCS L1000 Chem Pert
Set type: genes differentially expressed after treatment with a drug or compound
Resource: https://clue.io/

Up-regulated or higher (80):
ABI2, ABL1, ACOX3, ACSF2, ADCY9, ADCYAP1, ADSL, AOX1, APEH, ASAP3, ASB4, ATP11B, ATP6V0E1, BDH2, BHLHE40, BIRC2, C2CD2L, C5, CA12, CBFA2T2, CCL25, CCNC, CCND1, CCP110, CCR9,
CDC14A, CDC20, CDK4, CEP104, CFDP1, CFH, CHCHD7, CLASP2, CLCNKB, CLEC16A, CLPX, CNMD, COL1A1, CRISP1, CRYZ, CTBP2, CTSS, DLGAP4, DTNA, DUSP3, EDA, ELP4, ENTREP3, ETV2, FRS2,
GLO1, GRIK1, GTF2H3, HAVCR1, HSPA1L, HTR5A, HUS1, IFNGR1, IFT122, KCNN4, KDM5B, KIAA0753, L1CAM, MAN2B1, NMT1, NOLC1, NOTCH1, NPAS1, NQO2, NRSN2, NUP133, P2RY2, PPFIBP1, PPP1R14B, PTK2B,
SEC63, TGFB2, TGM2, WASHC3, XK

Down-regulated or lower (38):
- BAG4 (BAG cochaperone 4)
- GNA15 (G protein subunit alpha 15)
- AMDHD2 (amidohydrolase domain containing 2)
- ASGR2 (asialoglycoprotein receptor 2)
- ABHD2 (abhydrolase domain containing 2, acylglycerol lipase)
- FAM120A (family with sequence similarity 120 member A)
- PRKCI (protein kinase C iota)
- BCAT1 (branched chain amino acid transaminase 1)
- TSKU (tsukushi, small leucine rich proteoglycan)
- XBP1 (X-box binding protein 1)
- INTS15 (integrator complex subunit 15)
- KIAA0319L (KIAA0319 like)
- AURKA (aurora kinase A)
- GBP1 (guanylate binding protein 1)
- LHCGR (luteinizing hormone/choriogonadotropin receptor)
- ELAC2 (elaC ribonuclease Z 2)
- BCAT2 (branched chain amino acid transaminase 2)
- NRG1 (neuregulin 1)
- MPP3 (MAGUK p55 scaffold protein 3)
- DUSP7 (dual specificity phosphatase 7)
- ADCK2 (aarF domain containing kinase 2)
- ARMC9 (armadillo repeat containing 9)
- KCND3 (potassium voltage-gated channel subfamily D member 3)
- ASS1 (argininosuccinate synthase 1)
- RRN3 (RNA polymerase I transcription factor RRN3)
- AADAC (arylacetamide deacetylase)
- FMO2 (flavin containing dimethylaniline monoxygenase 2)
- CHD8 (chromodomain helicase DNA binding protein 8)
- ACTN2 (actinin alpha 2)
- ERAP1 (endoplasmic reticulum aminopeptidase 1)
- ADCY2 (adenylate cyclase 2)
- ABCC8 (ATP binding cassette subfamily C member 8)
- GM2A (ganglioside GM2 activator)
- EVA1B (eva-1 homolog B)
- PPWD1 (peptidylprolyl isomerase domain and WD repeat containing 1)
- HADHA (hydroxyacyl-CoA dehydrogenase trifunctional multienzyme complex subunit alpha)
- TNFRSF4 (TNF receptor superfamily member 4)
- CALU (calumenin)
